BRD-K75051049
Homo sapiens, Harmonizome dataset LINCS L1000 CMAP Chemical Perturbation Consensus Signatures

Set type: small molecule perturbation
Association: gene-small molecule associations by differential expression of gene following small molecule perturbation
Measurement: gene expression by L1000 assay

Increased expression (3):
SLC16A4, NHERF1, PRKCH

Decreased expression (10):
CASP10, EPHB2, SMC1A, CACNA1B, TRPV5, MPP3, NOS2, PUF60, GPRC5D, PVT1
